MGS552 Human mixed sex heart atrium v many non muscle tissues GSE7307
Homo sapiens, Enrichr library SysMyo Muscle Gene Sets

Study: GSE7307
Set type: genes differentially expressed in disease samples or models against controls
Resource: http://sys-myo.rhcloud.com/

Down-regulated or lower (7):
- FN3KRP (fructosamine 3 kinase related protein)
- PPIA (peptidylprolyl isomerase A)
- RPL3 (ribosomal protein L3)
- TSPAN5 (tetraspanin 5)
- CARS1 (cysteinyl-tRNA synthetase 1)
- GNAZ (G protein subunit alpha z)
- RETREG2 (reticulophagy regulator family member 2)
